Ribosome Gene Module From Human Brain PMID20616000
Mus musculus, Enrichr library HDSigDB Mouse 2021

Study: PMID:20616000
Set type: gene signatures collected for Huntington's disease research
Resource: https://www.hdinhd.org/

Genes (79):
Btf3, Cnbp, Dhrs7, Eef1a1, Eif3d, Eif3e, Eif3f, Fau, Fbl, Hnrnpa1, Hspe1-rs1, Ik, Impdh2, Map1b, Naca, Nap1l1, Nop53, Pabpc1, Pfdn5, Rack1, Rpl10-ps3, Rpl10a, Rpl11, Rpl12, Rpl13,
Rpl13a, Rpl17, Rpl18, Rpl19, Rpl22, Rpl23, Rpl24, Rpl27, Rpl28, Rpl29, Rpl3, Rpl30, Rpl35a, Rpl35rt, Rpl36, Rpl36a, Rpl36al, Rpl39, Rpl4, Rpl5, Rpl6, Rpl7, Rpl7a, Rpl8, Rpl9,
Rplp0, Rplp1rt, Rplp2-ps1, Rps10, Rps11, Rps12, Rps13, Rps14, Rps15, Rps15a, Rps16, Rps17, Rps19, Rps2, Rps20, Rps21, Rps23, Rps24, Rps25, Rps27, Rps29, Rps3, Rps6, Rps7, Rps8,
Rps9, Snrpg, Ssr2, Uba52
